Organism: Homo sapiens
Source: CM4AI KOLF21J CRISPRi Gene Perturbation Atlas, Harmonizome

Up-regulated genes (218):
KRT17, FAM209A, BLOC1S6, AFG2B, TUBGCP4, GAD2, SSTR1, SLC10A6, CIMAP1B, SAMD15, LDLRAD1, PTH, PCDHA7, MSN, LRRK2, SERPINB3, RHAG, BTNL2, LY6G5C, PLEK, C5AR2, GFAP, PREB, DDO, PROK1,
TMIGD1, FSD1L, FYB1, MMRN1, CSRP3, C15orf62, BGN, IL10RA, PLA2G12B, CIMIP2B, SUGP2, FAM90A1, ZC2HC1B, ISL1, HCRTR2, ZNF558, PITRM1, MYCT1, PAGE4, ADGB, BSX, PRICKLE3, DBNL, GCNT3, SLC1A1,
AARS2, PLCH2, TNNI3, CEP295NL, GPR68, NHLRC1, UGT1A7, MUCL1, COL17A1, PDK4, GPR37L1, IL21R, LEFTY1, LIPC, LSM1, NR1I3, CALML6, AMBRA1, MYEF2, CORO1B, UBA7, WNT7A, ANXA8, CETP, ADAMTSL5,
ADAM17, FAM9B, ADAMTS20, FLACC1, DAO, GAGE10, CFAP119, CDKN2D, PSTPIP2, ASB15, SERPINA11, SFXN2, PLAAT2, PDE1B, UTS2, SPINT3, CDKN2A, BTLA, TGM1, LSMEM2, MS4A4A, KIAA0930, FOLR2, LY6H, MAFG,
PTPRB, FGF10, NIPAL4, C6orf62, PMCH, MORN5, MYMK, FER1L6, CPNE6, LY6G6C, TTC1, PTGS2, MUC16, CMKLR1, LRCOL1, H2AC15, WDR76, PRR22, FGD2, CCDC198, CDSN, GLUD2, F13A1, AANAT, CBLC,
APH1A, TARM1, HDIP1, PRDM12, ALPK2, SLC10A5, TRIM10, EMP1, TLR7, CFAP184, PRSS22, EIF4EBP3, CPA3, ZC3H12D, KLHL41, AKR7A3, CARNS1, LOXL4, SLC6A17, NANOGNB, TMC2, APOBEC4, FOXL3, GRIN3A, CRYAA,
UNC45B, SERPINI1, DLX2, ACVRL1, SLC14A2, CREM, MARCOL, UBC, FLCN, TH, OLFML2B, IL15, SOSTDC1, IDH3A, RNF113B, LRRC73, CIAO2B, CXorf58, MYOM2, MANBAL, CBLN3, HSD3B2, AHNAK2, LMBRD1, OR14A16,
PSKH2, SEC14L3, NANOS3, ZNF761, CREG1, CCDC134, ASCL1, ETV7, KRABD1, IFT57, KLRK1, EMCN, TSGA13, SERINC4, SIGLEC11, IL17C, OLFML1, TMEM60, SLC6A2, SLC15A5, PIWIL3, NPFF, PRSS41, PCDHGB5, CES4A,
TICAM1, MINAR2, HOGA1, ERMN, CFAP53, SPMIP11, SPATA32, GGN, SETSIP, TBC1D10C, PCDHGB4, ZNF705D, SHE, FAM151A, LMNTD1, EGR3, CASP4, VWA3A

Silenced gene: TBX1
